Organism: Homo sapiens
Source: Harmonizome dataset Tahoe Therapeutics Tahoe 100M Perturbation Atlas
Set type: drug perturbation
Association: gene-drug perturbation associations by differential expression of gene following drug perturbation
Measurement: gene expression by RNA-seq

Increased expression (100):
FN1 ITPR1 SDK1 PTPN12 AKAP12 CAMK1D STC1 PITPNC1 GLCCI1 CXCL8 MTSS1 TIMP1 TFPI2 MEF2A GRB10 AKAP13 ARHGAP5 USP34 RABGEF1 HMGA2 IGFBP3 DPYD APBB2 AGAP1 JMJD1C
CDH13 VIM MAP4K4 ITGB3 JARID2 ITGA2 MACF1 VEGFA KTN1 NR3C1 KDM2A PSD3 SETD5 RASSF8 MAGI2 VMP1 TMTC1 DTNA LOX ASAP1 SEMA3A AADAC CDK14 CLMP PRRX1
RBPJ IL1B ENO2 NAV1 SNX9 SERPINE2 HIVEP2 MSRB3 RAP1B PLIN2 SRGAP1 RAB1A RPS6KA3 MAML3 NLK GNB1 TIMP3 DIP2C HIPK2 RASAL2 ITCH PAG1 NOTCH2 NRG1 RAI14
TANC2 DNER NUMB ATF7 IQGAP1 DOCK5 S100A6 PRKCA RCOR1 CCDC88A INSIG1 RAB7A BMPR2 TMEM165 NEDD4L SCD ANKRD28 NFAT5 ARIH1 COPA PTK2 PRR16 GREB1L BTG1 CUX1

Decreased expression (100):
- NAMPT (nicotinamide phosphoribosyltransferase)
- HSP90B1 (heat shock protein 90 beta family member 1)
- HSPA5 (heat shock protein family A (Hsp70) member 5)
- GAPDH (glyceraldehyde-3-phosphate dehydrogenase)
- SMAD3 (SMAD family member 3)
- HIF1A (hypoxia inducible factor 1 subunit alpha)
- NCOA7 (nuclear receptor coactivator 7)
- GPRC5A (G protein-coupled receptor class C group 5 member A)
- RPLP1 (ribosomal protein lateral stalk subunit P1)
- COXFA4L3 (cytochrome c oxidase associated subunit FA4L3)
- SLC6A6 (solute carrier family 6 member 6)
- SOD2 (superoxide dismutase 2)
- BASP1 (brain abundant membrane attached signal protein 1)
- ELL2 (elongation factor for RNA polymerase II 2)
- RAD51B (RAD51 paralog B)
- PRELID2 (PRELI domain containing 2)
- FNDC3B (fibronectin type III domain containing 3B)
- CD55 (CD55 molecule (Cromer blood group))
- TXNRD1 (thioredoxin reductase 1)
- CSGALNACT1 (chondroitin sulfate N-acetylgalactosaminyltransferase 1)
- TBC1D5 (TBC1 domain family member 5)
- RBMS3 (RNA binding motif single stranded interacting protein 3)
- PDE4D (phosphodiesterase 4D)
- OGA (O-GlcNAcase)
- IMMP2L (inner mitochondrial membrane peptidase subunit 2)
- RPL23 (ribosomal protein L23)
- PTGS2 (prostaglandin-endoperoxide synthase 2)
- ETV6 (ETS variant transcription factor 6)
- KYNU (kynureninase)
- RBM39 (RNA binding motif protein 39)
- SLC38A1 (solute carrier family 38 member 1)
- ITGB1 (integrin subunit beta 1)
- PTPRR (protein tyrosine phosphatase receptor type R)
- STAT1 (signal transducer and activator of transcription 1)
- UBE2O (ubiquitin conjugating enzyme E2 O)
- RPS19 (ribosomal protein S19)
- RPL34 (ribosomal protein L34)
- DPYSL3 (dihydropyrimidinase like 3)
- HSPD1 (heat shock protein family D (Hsp60) member 1)
- PCBP2 (poly(rC) binding protein 2)
- PTMA (prothymosin alpha)
- RPL36 (ribosomal protein L36)
- GCC2 (GRIP and coiled-coil domain containing 2)
- DOCK4 (dedicator of cytokinesis 4)
- MYOF (myoferlin)
- DDX60L (DExD/H-box 60 like)
- SERPINB9 (serpin family B member 9)
- CTNND1 (catenin delta 1)
- ZNF292 (zinc finger protein 292)
- KLF7 (KLF transcription factor 7)
- RPS24 (ribosomal protein S24)
- FBXL13 (F-box and leucine rich repeat protein 13)
- ASPH (aspartate beta-hydroxylase)
- RPL12 (ribosomal protein L12)
- YBX1 (Y-box binding protein 1)
- IER3 (immediate early response 3)
- EEF2 (eukaryotic translation elongation factor 2)
- PARP14 (poly(ADP-ribose) polymerase family member 14)
- RPL35A (ribosomal protein L35a)
- KCTD16 (potassium channel tetramerization domain containing 16)
- METTL15 (methyltransferase 15, mitochondrial 12S rRNA N4-cytidine)
- TAF1D (TATA-box binding protein associated factor, RNA polymerase I subunit D)
- RPL32 (ribosomal protein L32)
- FBXO32 (F-box protein 32)
- GALNT2 (polypeptide N-acetylgalactosaminyltransferase 2)
- HNRNPA1 (heterogeneous nuclear ribonucleoprotein A1)
- PRKCE (protein kinase C epsilon)
- EZR (ezrin)
- CDH2 (cadherin 2)
- PJA2 (praja ring finger ubiquitin ligase 2)
- CD44 (CD44 molecule (IN blood group))
- SYAP1 (synapse associated protein 1)
- LOC112694756 (uncharaterized LOC112694756)
- RPS8 (ribosomal protein S8)
- PAPPA (pappalysin 1)
- RPS20 (ribosomal protein S20)
- RARB (retinoic acid receptor beta)
- RPL13A (ribosomal protein L13a)
- RACK1 (receptor for activated C kinase 1)
- SUN1 (Sad1 and UNC84 domain containing 1)
- PRKCSH (PRKCSH beta subunit of glucosidase II)
- KDM3A (lysine demethylase 3A)
- RPL11 (ribosomal protein L11)
- ACTN4 (actinin alpha 4)
- HNRNPA2B1 (heterogeneous nuclear ribonucleoprotein A2/B1)
- KIAA1217 (KIAA1217)
- RPS21 (ribosomal protein S21)
- MBNL2 (muscleblind like splicing regulator 2)
- SLC25A37 (solute carrier family 25 member 37)
- RPL17-C18orf32 (RPL17-C18orf32 readthrough)
- TNFRSF10B (TNF receptor superfamily member 10b)
- HSP90AB1 (heat shock protein 90 alpha family class B member 1)
- HNRNPH1 (heterogeneous nuclear ribonucleoprotein H1)
- RPL5 (ribosomal protein L5)
- FOXO3 (forkhead box O3)
- XPO1 (exportin 1)
- MAML2 (mastermind like transcriptional coactivator 2)
- LMAN1 (lectin, mannose binding 1)
- RPS29 (ribosomal protein S29)
- SKAP2 (src kinase associated phosphoprotein 2)

Set: Fulvestrant_NCI-H1792
Fulvestrant perturbation in NCI-H1792 cell line (Tahoe Therapeutics)
